Organism: Homo sapiens
Source: Enrichr library LINCS L1000 Chem Pert
Set type: genes differentially expressed after treatment with a drug or compound
Resource: https://clue.io/

Up-regulated or higher (59):
HFE, IL17RC, KRT10, MCTP1, NOTCH2, DOCK6, ZNF787, TM9SF1, HSPA1L, MAPRE3, NOX4, TG, PVALB, AKAP13, ARHGAP15, COCH, TGM2, GPAA1, ZNF706, KIF22, NR2E3, ZNF783, MTMR7, PTPRC, PVR,
KRT5, KCNJ12, ADCY9, NRIP3, MACO1, RAB2A, TALDO1, MAB21L1, TFCP2, PRR14, IVD, IDH3G, IQSEC3, COX7C, ACTL7A, ZNF79, ZFAND5, PARD3, PPFIBP2, RGS9, TANC2, IBTK, ZNHIT6, EIF3M, AP3D1,
YME1L1, INPP5B, ZNHIT2, WWC2, NAV2, PPIA, CPA2, IER3IP1, ZNHIT3

Down-regulated or lower (100):
STAT5B FZD8 ATXN2L ALX3 NNT BRD3 ACSBG1 ATG9A CEP85 ZNF160 FGFR2 HDC CACNA1I LYRM1 C11orf71 ADAP2 CYP27B1 EGFR NOSIP TSPAN3 CCR9 NRIP1 FDFT1 ARHGAP35 GYS1
ABCA6 HNRNPAB KXD1 DYNLL1 ARID4B EED KLHL21 NPRL2 CACNB1 ATP6V0E1 COPZ2 ATXN7L1 DPM2 CASP6 SH3BP5 NUP93 ZNF586 CLDN7 C2CD2 HLA-C ARID5B ATP2C1 ARPC2 YJU2 ASMT
PPIL2 AGRP BHLHE40 HDAC6 CA4 ANKRD36BP2 CCN2 COL5A1 CHMP6 APEH PRCP AQP1 HCN2 AKR1B1 RFC2 AMACR ADCYAP1 EPHA3 FAM149B1 ASIC2 PWP1 ABCA5 AURKA GOLPH3L CCND3
DHRS12 FAM13A AMDHD2 CD86 BCR ESRRA CARMIL1 ARHGEF3 CLN8 SLC25A14 MTERF3 CMA1 BCAT1 KAT6A JMJD6 CASP3 SMNDC1 HLF APOO JPT2 RAC2 CREB3L1 HEMK1 C3 OXA1L

Gene set: CPC012 PC3 6H-BRD-K72238567-10.0
